Organism: Mus musculus
Source: Enrichr library RNAseq Automatic GEO Signatures Mouse
Set type: genes differentially expressed between conditions of a GEO RNA-seq study

Up-regulated or higher (250):
Zfp964, Timd2, Lnpk, Srsf3, Myef2, Utrn, Igfbp7, Slco1b2, Zfp101, Gm43498, Gpm6b, Ndnf, Cyyr1, Cenpc1, Arhgap29, Ddx4, Akap9, Lama2, Stag1, Lgals9, Fam47e, GM10025, Trpc6, Larp1b, Irak3,
Cyb5r4, Flt1, Pspc1, Rassf9, Arl13b, Acad9, GM17615, Abhd2, Zmat1, Brwd1, Cul4a, Kat6b, Gm28438, Hnrnpd, Gm42785, Ankrd12, Aim2, Etfa, Pgk1-rs7, GM21750, Gm43960, Skint8, Pros1, Mtrnr2l7, Ccdc14,
Pla2g7, GM17555, Heg1, Gm43841, Cgnl1, Emcn, Dock1, Gvin-ps2, Sugct, Caps2, Ptar1, Gm4631, Ppfibp1, Cttnbp2, Msn, Fbxl17, GM21962, Nyap2, Gm44578, Ugp2, Pfdn2, Cntln, Vcam1, Dach1, Cep290,
Gm8338, Dipk2b, Rras2, Zfp119b, Grk4, Mecom, Cxcl12, Sanbr, Arl4a, Maip1, Slfn5, Gm17956, Shroom4, Dgki, mt-Nd6, Ndp, Gvin1, Stom, Trip4, Gm11260, AC182748.3, Smarca1, Nup88, Acat3, Unc13c,
Scaper, AC149090.1, Klf6, Smc2, Dennd2d, Fabp7, Sh3glb1, Ptprb, 9930111J21Rik2, Hnrnpa1, Nsd2, Nrep, Cutc, Rapgef5, Gm14770, Ncaph, Gm1604b, Luc7l3, Ankrd28, Plau, Hnrnpdl, Zbtb41, Gm14774, Acadsb, Ift81,
Gm57858, Psmc2, Gucd1, Phkb, Erich1, Pyroxd1, Nlrp1c-ps, Zfyve16, Cimip6, Klhl5, Sfpq, Ccdc148, Tsga10, Mrpl33, 4933424G06Rik, Grk5, Gm44715, Styk1, Ebf1, Arpp21, Actl6a, Fzd6, Gm8173, Gm6480, Myo6,
Emp2, Potefam3a, Lef1, Rpl10a-ps1, Slco1a4, Lcp1, Cdh9, Hspe1, Cd180, Rps13-ps2, Gulp1, Klhl7, Fam204a, Itm2a, Gm6548, Slc38a6, Zzz3, Setd2, Ssbp2, Tmem209, Cd2ap, Lrrcc1, GM21833, GM9747, D130052B06Rik,
Galnt3, Slco1c1, Rpp14, Cdk5rap1, Vamp3, Macf1, Myo1b, Pnp, Gin1, Arhgap10, Slc4a4, Dnah5, Gm17132, Slc30a1, Krt77, Wdr31, Podxl, Swi5, Catspere2, Grb10, 6820431F20Rik, Gm14141, Glud1, Tmem239, Rgs5,
Ppid, Nectin3, Sgms1, Phf20l1, Abcb1a, Adgrf5, Cntn5, Gucy1a1, Gm18716, Gbp3, mt-Nd1, Gm9403, Gm37559, Rad51ap2, Hddc3, Zbtb8os, Gm42927, Cfap57, Gm44845, Lca5, Dnah7c, Gm45038, Cav1, Zc3h8, Ppfia2,
AC132444.6, Mrpl48, Upf3a, St18, GM21897, Hnrnph1, Gm17131, Cd93, Rasgef1b, Gbp9, Itga1, Adgrl4, Gins2, Rsrc2, Srgn, Gm43540, Ccdc82, Lama4, Tcf15, Kdr, Gm12104, AU041133, Arhgap5, Ltbp1, Zranb1

Down-regulated or lower (250):
Sntb2, Pom121, Pkd1, Zbtb16, Mapk8ip3, Arc, Kdm6b, Tent5a, Lztr1, Hdac4, Xkr7, Lynx1, Med24, Szt2, Pabpc1l2b, Fam107a, Inpp5j, Nphp4, Lrrc26, Olfml2b, Adgra1, BC037034, Sox8, Zswim8, Sec14l5,
Arhgap39, Arhgef3, Pde4a, AC152063.15, Bcl11b, Trrap, Mast3, Galnt9, Hivep3, Jade2, Igsf9b, Bmp1, Slc4a11, Med15, Man2a2, Rxra, Fosb, Mobp, Bloc1s2-ps, Lgi3, Iglon5, Dusp1, Fos, Rnft2, Dlg5,
Ccn1, Slc43a2, Chrd, Sulf2, Bicdl1, Tle4, Kcnq4, Hcrtr1, Sppl2b, Ephb3, Tmem151a, Rab4a, Epha10, Arhgef1, Fam53b, Rnf157, Castor2, Fbrsl1, Ntsr2, Ldlr, Slc38a12, Lfng, Slc9a5, Aifm3, Tepsin,
Aspg, Mertk, Sema4a, Tet3, Ksr1, Adcy6, Wdr90, Egr1, Kat2a, Sgsm2, Tnfrsf25, Leng8, Sh2d5, Trim9, Csnk1e, Wipf3, Mtor, Sipa1l3, Carmil3, Hif3a, R3hdm2, Slco3a1, Spns2, Dnajb5, Nab2,
Limk1, Per1, Cacna1h, Gpd1, Ptpru, Chst8, Dnah9, Prodh, Gpr162, Irs1, Trib1, Cacnb1, Arhgap44, Anks6, Rundc1, Vwa5b2, Slc41a1, Ap3d1, Gls2, Plxna1, Niban2, Dop1b, Mc4r, Rara, Pcnx2,
Nr4a1, Fosl2, Gpr68, Cyp1b1, Ankrd52, Ankrd33b, Ccnd2, Plk3, Krt80, Sidt2, Gm45234, Gm34583, Spry4, Inha, Trio, Ablim2, Vasn, Speg, Smox, Btg2, Dscam, Kcnb1, Snph, Kcnt1, Ttyh1,
Zbtb47, Slc35h1, Slc35c1, Elavl3, Gm17087, Ptprn, Kalrn, Atg9a, Dpysl4, Sstr4, Crispld1, Sik1, Hectd4, Klhl29, Tmem259, Ap5z1, Grik3, Abca7, Egr2, Sdk2, Slc6a17, Gpc1, Zfp335, Plin4, Atp1a3,
Atg2a, Col4a2, Trim66, CR974586.3, Slc9a1, Atg4d, Josd2, Zbtb40, Slc36a1, Zfp385a, Rnf39, Grin1, Abcc8, Sbf1, Nipal3, Etnppl, Ripor1, Nr4a2, Plk2, Gm15425, Celsr3, Irs2, Tmem63b, Numbl, Serinc2,
Trak1, Dscaml1, Pdlim7, Mcf2l, Ndst1, Hps4, Adora1, Ubr4, Mast1, Zmynd8, Kcnh4, Kndc1, Cacna1i, Gm13311, Kif1a, Myrf, Cys1, Kcna1, Sgsm1, Slc12a9, Midn, Fbxl18, Tspan14, Dot1l, Mical2,
Nrip3, Abca2, Adgrb1, Zer1, Tbc1d9b, Adam15, Tbc1d2, Mark4, Nt5dc3, Rtp1, Ralgds, Mroh1, Hs6st1, Hcfc1, Slit1, Tiparp, Klhdc7a, Galnt16, Npas4, Klf13, Adcy3, Gfod1, Bsn, Adgrb2, Unc13a

Gene set: Bioinformatics Repeated Social Defeat GSE127812 1
Study: GSE127812
